# GRK3

Organism: Homo sapiens
Source: CM4AI KOLF21J CRISPRi Gene Perturbation Atlas, Harmonizome

Up-regulated genes (256):
ABCA12, ABCF2, ACADSB, ADCK5, ADSS2, AGXT2, AHCY, AIG1, AKR1A1, ALDH1L2, ALOX15, AOAH, APOA1, ARHGEF3, ARMC2, ATP1A4, ATP7B, B3GALT4, B3GNT3, B3GNT8, BDKRB2, BEST3, BGN, BIRC2, BLNK,
BMP7, BPIFB1, C19orf73, C19orf84, CARNS1, CASS4, CASTOR2, CATSPERH, CCDC178, CD14, CD209, CD27, CD8B, CD96, CDCP1, CDH10, CDS2, CEPT1, CERS2, CFAP61, CFAP99, CHCT1, CIMIP3, CLEC18B, CLEC20A,
CLIC5, CNIH1, COL18A1, COX6A2, COX7A1, CPA2, CRHR1, CRYBB1, CSNK2A2IP, DGCR2, DLX2, DLX4, DNA2, DNAH12, DNAJC30, DPEP1, DYNAP, EGR3, ENDOU, ERC1, ETV5, FAM133A, FAM178B, FAM240A, FCER2,
FFAR2, FGL2, FLII, FLNB, FOXJ1, FSCN3, GALNT15, GDPD3, GK3, GLIPR1L2, GLYATL1B, GMNC, GOLGA8A, GP1BB, GPR21, GREP1, GRIA2, GRIN2D, H1-6, H2AC17, HBB, HBZ, HCLS1, HCRTR2, HELT,
HES5, HIC1, HMGA2, HMGCLL1, HOXD1, HSF4, HYI, IAPP, IDO2, IFITM10, IGFL3, IGHMBP2, IL17B, IL36G, IL7R, IRX4, ISLR2, ITGB5, JMJD8, JPT2, KCNE4, KCNIP1, KDM5A, KLHL33, KLHL35,
LCN1, LGALS4, LHX6, LMNTD2, LOC122526780, LOC122539214, LRIT3, LRRC37B, LRRC69, LY6G6C, LYLDT1, MAFA, MAG, MAGOH, MAPK11, MATK, MDGA1, MDM2, MGAM, MNX1, MOBP, MPIG6B, MROH5, MS4A15, MS4A5,
MSMP, MUC21, MYBL1, MYH13, MYO3A, NBPF8, NDUFAB1, NEB, NFE2, NFX1, NLRP9, NPAP1, NPIPA6, NPIPB9, NR0B2, NSG2, NUDT17, NUP214, NUPR1, NXPE1, OCIAD1, OLIG3, OR10A2, OR1F1, OR51M1,
OSBPL10, OTX1, P2RY2, PCDHA13, PCP4L1, PDE7A, PEAK3, PEX12, PGR, PIK3IP1, PKP3, POMT2, PORCN, POU4F1, PPIP5K2, PPP1R27, PRDM12, PRICKLE4, PRPSAP2, PTTG2, RIMBP2, RTBDN, RTP4, SCGN, SDS,
SDSL, SEZ6L, SGK1, SH2D6, SIGLEC1, SLC12A5, SLC16A3, SLC1A2, SLC22A6, SLC30A10, SLC6A2, SMCR8, SNN, SORBS1, SOWAHB, SPAG5, SPATA31G1, SPINK14, SPINK9, SSX5, STING1, SYT15, SYTL3, TAF7L, TAPBPL,
TARBP2, TAS1R2, TBX10, TCERG1L, TMEM131, TMEM132E, TMEM217, TMEM63C, TMPRSS11A, TMPRSS11E, TMPRSS12, TPPP, TRPC5OS, TRPC7, TRPM5, TUBA4A, TUBB8, UBE2A, UBQLNL, USB1, UTS2R, VARS2, VGLL3, WBP11, WDHD1,
WDR45B, ZC3H11B, ZFAND6, ZNF200, ZNF33A, ZNF888
